tenoxicam-2860
Homo sapiens, Harmonizome dataset CMAP Signatures of Differentially Expressed Genes for Small Molecules

Set type: small molecule perturbation
Association: gene-small molecule associations by differential expression of gene following small molecule perturbation
Measurement: gene expression by microarray

Increased expression (99):
- PIGR (polymeric immunoglobulin receptor)
- MED18 (mediator complex subunit 18)
- MAPT (microtubule associated protein tau)
- GPR25 (G protein-coupled receptor 25)
- GRPR (gastrin releasing peptide receptor)
- USP34 (ubiquitin specific peptidase 34)
- BTF3P11 (basic transcription factor 3 pseudogene 11)
- PRDM2 (PR/SET domain 2)
- TAOK2 (TAO kinase 2)
- PRDM1 (PR/SET domain 1)
- ZNF747 (zinc finger protein 747)
- DEF6 (DEF6 guanine nucleotide exchange factor)
- OPRPN (opiorphin prepropeptide)
- ZNF652 (zinc finger protein 652)
- CD58 (CD58 molecule)
- IFT38 (intraflagellar transport 38)
- NOP16 (NOP16 nucleolar protein)
- NFKBIB (NFKB inhibitor beta)
- DYSF (dysferlin)
- SMC1A (structural maintenance of chromosomes 1A)
- RABGAP1 (RAB GTPase activating protein 1)
- FOXN3 (forkhead box N3)
- CCDC134 (coiled-coil domain containing 134)
- RBM5 (RNA binding motif protein 5)
- YIF1B (Yip1 interacting factor homolog B, membrane trafficking protein)
- HIGD2A (HIG1 hypoxia inducible domain family member 2A)
- ATP7A (ATPase copper transporting alpha)
- CLIC5 (CLIC family member 5)
- SNTA1 (syntrophin alpha 1)
- CSF2RA (colony stimulating factor 2 receptor subunit alpha)
- HNRNPA3P1 (heterogeneous nuclear ribonucleoprotein A3 pseudogene 1)
- NTRK2 (neurotrophic receptor tyrosine kinase 2)
- HLA-DMB (major histocompatibility complex, class II, DM beta)
- DYNC2I1 (dynein 2 intermediate chain 1)
- MST1 (macrophage stimulating 1)
- SLC6A8 (solute carrier family 6 member 8)
- ZNF506 (zinc finger protein 506)
- TRBC1 (T cell receptor beta constant 1)
- TNFAIP3 (TNF alpha induced protein 3)
- ZNF446 (zinc finger protein 446)
- NR2F1 (nuclear receptor subfamily 2 group F member 1)
- BHLHE40 (basic helix-loop-helix family member e40)
- PIGC (phosphatidylinositol glycan anchor biosynthesis class C)
- GAS7 (growth arrest specific 7)
- RNF125 (ring finger protein 125)
- PPP2R3B (protein phosphatase 2 regulatory subunit B''beta)
- HIVEP3 (HIVEP zinc finger 3)
- GPR3 (G protein-coupled receptor 3)
- TM6SF2 (transmembrane 6 superfamily member 2)
- PTPN22 (protein tyrosine phosphatase non-receptor type 22)
- SLC25A30 (solute carrier family 25 member 30)
- PBXIP1 (PBX homeobox interacting protein 1)
- HLCS (holocarboxylase synthetase)
- PCNX1 (pecanex 1)
- CIDEB (cell death inducing DFFA like effector b)
- KDM8 (lysine demethylase 8 (putative))
- AMPD3 (adenosine monophosphate deaminase 3)
- AMPD1 (adenosine monophosphate deaminase 1)
- RHBDD3 (rhomboid domain containing 3)
- NDOR1 (NADPH dependent diflavin oxidoreductase 1)
- TAB1 (TGF-beta activated kinase 1 (MAP3K7) binding protein 1)
- LOC647070
- ANP32A-IT1 (ANP32A intronic transcript 1)
- SLC67A1-AS (SLC67A1 antisense RNA)
- LARP7 (La ribonucleoprotein 7, transcriptional regulator)
- GSN (gelsolin)
- CDH8 (cadherin 8)
- RNFT1 (ring finger protein, transmembrane 1)
- PLA2G6 (phospholipase A2 group VI)
- EYA4 (EYA transcriptional coactivator and phosphatase 4)
- ZNF804A (zinc finger protein 804A)
- UTP14A (UTP14A small subunit processome component)
- CGA (glycoprotein hormones, alpha polypeptide)
- KHK (ketohexokinase)
- ARHGEF6 (Rac/Cdc42 guanine nucleotide exchange factor 6)
- RNF39 (ring finger protein 39)
- MDM2 (MDM2 proto-oncogene)
- RAB11FIP5 (RAB11 family interacting protein 5)
- SNCA (synuclein alpha)
- COL11A2 (collagen type XI alpha 2 chain)
- CFLAR (CASP8 and FADD like apoptosis regulator)
- UBQLN4 (ubiquilin 4)
- IGHG1 (immunoglobulin heavy constant gamma 1 (G1m marker))
- PLEKHG3 (pleckstrin homology and RhoGEF domain containing G3)
- DICER1 (dicer 1, ribonuclease III)
- ALDOB (aldolase, fructose-bisphosphate B)
- PDCD6 (programmed cell death 6)
- MYO9B (myosin IXB)
- GGT1 (gamma-glutamyltransferase 1)
- SF3A1 (splicing factor 3a subunit 1)
- AHI1 (Abelson helper integration site 1)
- NRF1 (nuclear respiratory factor 1)
- TSPAN9 (tetraspanin 9)
- COX6A2 (cytochrome c oxidase subunit 6A2)
- FUT3 (fucosyltransferase 3 (Lewis blood group))
- FYB1 (FYN binding protein 1)
- ATP6V0A4 (ATPase H+ transporting V0 subunit a4)
- KCNS1 (potassium voltage-gated channel modifier subfamily S member 1)
- RAB11B (RAB11B, member RAS oncogene family)

Decreased expression (99):
- ADGRA3 (adhesion G protein-coupled receptor A3)
- ADPRM (ADP-ribose/CDP-alcohol diphosphatase, manganese dependent)
- ARHGDIG (Rho GDP dissociation inhibitor gamma)
- ATAD5 (ATPase family AAA domain containing 5)
- ATG16L1 (autophagy related 16 like 1)
- B4GALT2 (beta-1,4-galactosyltransferase 2)
- BCORL1 (BCL6 corepressor like 1)
- C5 (complement C5)
- CAMKMT (calmodulin-lysine N-methyltransferase)
- CAPN1 (calpain 1)
- CAPN15 (calpain 15)
- CCP110 (centriolar coiled-coil protein 110)
- CCT6B (chaperonin containing TCP1 subunit 6B)
- CDKN2AIP (CDKN2A interacting protein)
- CHML (CHM like Rab escort protein)
- CLCF1 (cardiotrophin like cytokine factor 1)
- CLDND1 (claudin domain containing 1)
- CSTA (cystatin A)
- CTNNBIP1 (catenin beta interacting protein 1)
- CUEDC1 (CUE domain containing 1)
- CWF19L1 (CWF19 like cell cycle control factor 1)
- DENND4A (DENN domain containing 4A)
- DNMT3B (DNA methyltransferase 3 beta)
- DSCAM (DS cell adhesion molecule)
- DYNC2H1 (dynein cytoplasmic 2 heavy chain 1)
- EHMT1 (euchromatic histone lysine methyltransferase 1)
- ERO1A (endoplasmic reticulum oxidoreductase 1 alpha)
- FBXL6 (F-box and leucine rich repeat protein 6)
- FER (FER tyrosine kinase)
- FKBP5 (FKBP prolyl isomerase 5)
- GAREM1 (GRB2 associated regulator of MAPK1 subtype 1)
- GASK1B (golgi associated kinase 1B)
- GK3 (glycerol kinase 3)
- GLI3 (GLI family zinc finger 3)
- GNA14 (G protein subunit alpha 14)
- GPATCH2L (G-patch domain containing 2 like)
- GPR143 (G protein-coupled receptor 143)
- GPRASP3 (G protein-coupled receptor associated sorting protein family member 3)
- GSTT1 (glutathione S-transferase theta 1)
- GTF2I (general transcription factor IIi)
- HDAC11 (histone deacetylase 11)
- HERC6 (HECT and RLD domain containing E3 ubiquitin protein ligase family member 6)
- HINFP (histone H4 transcription factor)
- INF2 (inverted formin 2)
- IREB2 (iron responsive element binding protein 2)
- KIF18A (kinesin family member 18A)
- KIF20B (kinesin family member 20B)
- KLF3 (KLF transcription factor 3)
- LIG4 (DNA ligase 4)
- LRFN4 (leucine rich repeat and fibronectin type III domain containing 4)
- MACROH2A2 (macroH2A.2 histone)
- MAGI1 (membrane associated guanylate kinase, WW and PDZ domain containing 1)
- MAN2C1 (mannosidase alpha class 2C member 1)
- MBNL3 (muscleblind like splicing regulator 3)
- MYH9 (myosin heavy chain 9)
- MYO1D (myosin ID)
- NABP2 (nucleic acid binding protein 2)
- NALF2 (NALCN channel auxiliary factor 2)
- NDE1 (nudE neurodevelopment protein 1)
- NEIL3 (nei like DNA glycosylase 3)
- OLFML3 (olfactomedin like 3)
- ORAI3 (ORAI calcium release-activated calcium modulator 3)
- PCDHA6 (protocadherin alpha 6)
- PCDHB13 (protocadherin beta 13)
- PHEX (phosphate regulating endopeptidase X-linked)
- PRPH (peripherin)
- QSER1 (glutamine and serine rich 1)
- RASAL1 (RAS protein activator like 1)
- RFNG (RFNG O-fucosylpeptide 3-beta-N-acetylglucosaminyltransferase)
- SHPK (sedoheptulokinase)
- SLC25A21 (solute carrier family 25 member 21)
- SLC25A28 (solute carrier family 25 member 28)
- SLC68A1 (solute carrier family 68 member 1)
- SMPDL3A (sphingomyelin phosphodiesterase acid like 3A)
- SUSD6 (sushi domain containing 6)
- SYCP2 (synaptonemal complex protein 2)
- TFF2 (trefoil factor 2)
- THBS3 (thrombospondin 3)
- THRAP3 (thyroid hormone receptor associated protein 3)
- TMEM120B (transmembrane protein 120B)
- TMEM242 (transmembrane protein 242)
- TMEM254 (transmembrane protein 254)
- TNS2 (tensin 2)
- TRAF6 (TNF receptor associated factor 6)
- TRAPPC2 (trafficking protein particle complex subunit 2)
- TRMT2A (tRNA methyltransferase 2A)
- TTC33 (tetratricopeptide repeat domain 33)
- UNC119 (unc-119 lipid binding chaperone)
- USB1 (U6 snRNA biogenesis phosphodiesterase 1)
- VEGFC (vascular endothelial growth factor C)
- XYLT2 (xylosyltransferase 2)
- ZBTB22 (zinc finger and BTB domain containing 22)
- ZNF350 (zinc finger protein 350)
- ZNF432 (zinc finger protein 432)
- ZNF767P (zinc finger family member 767, pseudogene)
- ZNF770 (zinc finger protein 770)
- ZNF813 (zinc finger protein 813)
- ZNF816 (zinc finger protein 816)
- ZNHIT2 (zinc finger HIT-type containing 2)
